Gene list: Amygdalin
Species: Homo sapiens
Database: Enrichr library LINCS L1000 Chem Pert Consensus Sigs
Set type: genes differentially expressed after treatment with a drug or compound
Resource: https://maayanlab.cloud/sigcom-lincs/#/Download

Up-regulated or higher (244):
A2M, ABCC6, ACAA1, ADD3, AGT, AHSG, AK4, AKAP11, ANPEP, AP2A2, AQP1, ARAP2, ARG1, ARL6IP1, ASPM, AUH, AXIN1, BAMBI, BCL2L1, BGN, BIRC3, BPI, CA12, CASP7, CAV1,
CCL2, CCNB2, CCNG2, CCT2, CD1B, CD200, CD34, CD52, CD69, CD74, CD81, CD9, CDC20, CDH1, CDH13, CFB, CIAO3, CKB, CNOT4, COCH, COG7, COL18A1, COL1A2, CRYBG1, CRYM,
CSGALNACT1, CTR9, CTSZ, CXCL13, CYB5R3, CYBRD1, DDAH1, DDX3Y, DEFB4A, DENND1B, DEPP1, DKK3, DLGAP5, DLK1, DNAJA1, DNAJC7, DNASE1L3, DNM1L, DNTT, EAF2, EDEM1, EDN1, EFEMP1, EFNA1, EGR1,
EIF1AY, EIF5B, ELOVL5, ENC1, ENG, ENPP2, EPS8, ERG, ETS1, F12, FABP1, FAM3C, FBN2, FCMR, FERMT1, FGFR3, FLI1, FXYD5, FZD1, FZD5, GDPD5, GFAP, GJA1, GLB1L2, GNAI1,
GOLM1, GPRC5A, GRB10, HBZ, HEBP1, HIRA, HLA-DPA1, HLA-DPB1, HLA-DRA, HLA-DRB1, HMMR, HOPX, HPX, HSD17B6, HSP90B1, HSPA4, HSPH1, ID3, IFITM1, IL2RG, IL4R, IL7R, IPO13, ITM2C, JPT2,
JUP, KDM5D, KIF20A, KLK2, KLK3, KRT14, KRT15, KRT16, KRT17, KRT5, KRT6A, KRT6B, LAMC2, LEF1, LMO2, LMO3, LTF, LYPLA1, MALL, MAOB, MAPK1, MAPK9, MDFIC, MECOM, MEF2C,
MET, MME, MMP1, MMP10, MMP7, MOK, MS4A1, MSX1, MT1E, MT1F, MT1G, MT1H, MT1HL1, MT1M, MXRA7, NCAPD3, NCKAP1L, NETO2, NFIC, NFIL3, NNMT, NPR3, NPY, NT5E, NTRK2,
NUP37, NUSAP1, OLFM4, P3H2, PAK1, PAPSS2, PCP4, PDE4B, PDIA6, PI3, PLPP3, PMEPA1, POLR2L, PPARG, PPL, PPP1R13L, PRAME, PROM1, PSMD10, PTX3, QPCT, RAB21, RAC2, RAD23B, RAMP1,
RBM34, RELB, RGS2, RND3, ROBO1, RPA2, RRAS2, SERPINA1, SERPINE2, SHB, SIRT3, SLC16A1, SLC26A2, SLC2A5, SLC35E3, SLC47A1, SLC6A8, SMARCA4, SMOX, SNCA, SPINK5, SPRR1B, SPRR3, ST13, ST18,
STEAP1, STK32B, SWAP70, SYNPO, TACSTD2, TFPI, TGM2, TMEM158, TRH, TRIM28, TSPAN7, TXNDC9, UGP2, VAV3, VEGFA, VSNL1, WIPF2, WWTR1, XYLT1

Down-regulated or lower (246):
PTP4A3, TCEA2, TPSAB1, CALML5, CFD, CD163, IRX5, TMEM176B, IFI44L, MCUR1, RNASE1, SLC35F2, ZNF106, PDE8A, CPVL, EEF1D, STAB1, WDTC1, CXCL12, IFRD1, ST6GALNAC2, TLR2, CCNL1, MEIS1, CEBPB,
JMJD1C, SPP1, ADAMTS5, CPE, GOLGA8A, PELI1, GULP1, UPP1, TLK2, CLDN3, HNRNPA1, MTA1, CALCA, NOTCH2NLA, BMP7, CAPN2, LPL, S100A6, IMPA2, LPIN2, LGALS1, EPHX1, DDA1, ACKR3, NEBL,
CDKN1A, FCGR3B, ENDOD1, NXN, RAB4A, STUB1, ADGRE5, AKR1C2, TSPYL5, TIMM17B, PRKCI, MTUS1, REPS1, GAREM1, COL3A1, GABRE, S100A8, C3AR1, FCGR2C, DUSP11, RUFY3, PDE4DIP, SRM, ANO1, GPX2,
MX2, FHL1, HMOX1, NPL, ZMAT3, FCN1, TNNC1, NFATC3, ASNS, STXBP2, SGMS1, CYP1B1, GCH1, MLPH, GPNMB, PPM1A, AGR2, TSC22D2, TPSB2, SIX2, TSPAN14, DUSP10, PSMB8, CD14, GSR,
CXCR4, DNAJC12, GPR137B, EPB41L3, NR3C1, ITGB2, SEMA5A, PRDX2, HNMT, PFN2, TLR4, FADS1, PIEZO2, TXNIP, CRISP3, COLEC12, FCER1A, ITGA6, CRABP2, PNMA2, MAPK6, FKBP11, FCGR2A, GNAS, BEX3,
RRAGD, PLN, POP7, WDFY3, LY6E, JUND, PUDP, PAEP, PLEK, ACSL1, REC8, C2CD5, PID1, NRCAM, SLC2A10, RNASE2, KLHL41, CNOT7, DMTF1, ARHGEF10, KLF4, MFAP5, MARCO, AOPEP, HOMER1,
MINDY3, PPIF, FAXDC2, DST, IGFBP4, ASPN, TCIM, TPM4, SUPV3L1, UCP2, PRG2, TCN1, LPAR2, CSTA, BLVRB, RTN2, IRS2, PDGFRL, ENPP4, B4GALT5, INTS3, CDH11, TNFRSF10B, COL21A1, CPA3,
MYO1B, FADS3, ST3GAL6, BMPR1A, COL5A1, VPS28, DAB2, CTNND1, UPK3B, WSB1, GATA2, MUC5B, CLIC5, IFI27, GAS1, LUM, CLU, CREG1, F3, STK10, PTGDS, CCNA1, TIMM9, YTHDF1, WIPI1,
MS4A6A, KLF2, HSPA6, VSIG4, COX7B, PDLIM5, SNAI2, FBXL12, APOD, TPPP3, ZDHHC7, PDLIM3, CLC, AKR1C3, GATAD2A, CTSW, NUTF2, MBP, HK2, RAB11FIP1, AKR1C1, MUC4, DMXL2, COPG1, TENT5A,
S100P, SLC2A6, RPL10, HTR2B, CTTN, RAB32, E2F2, ALDH1A1, CD36, OPN3, GEM, EIF4EBP1, DCN, SMPDL3A, BAG1, EEF1A2, SIK1, AKR1B10, SLC19A2, SGK1, TRMT11
